BRD-K22974051
Homo sapiens, Harmonizome dataset LINCS L1000 CMAP Chemical Perturbation Consensus Signatures

Set type: small molecule perturbation
Association: gene-small molecule associations by differential expression of gene following small molecule perturbation
Measurement: gene expression by L1000 assay

Increased expression (271):
GRHPR, CD320, CTNND2, ACTR5, RGS13, MAST4, RPS6KA2, FAM90A1, PSME2, CHI3L1, YIF1B, ADNP2, RASIP1, CDH12, IRX5, GAREM1, DNAH9, MYL1, DDX1, ESRP2, TESPA1, RPL32, CFAP46, CLBA1, MAN1B1,
FLAD1, EPHX3, CHERP, POP7, KIAA1614, CXXC1, WRAP53, EXOC3, CFAP43, THTPA, IP6K1, BMP2, HEXA, CHST10, EIF3B, XK, TPD52L2, TUBB4B, OPLAH, CCDC33, MAP4K4, RHCE, NDUFB8, THOC2, YTHDF2,
BMP6, ATP9A, TAP1, ACTL8, BRD9, GCDH, S100A5, GORASP2, IL33R, PRKCZ, CRYGB, PARP2, GNL1, NAB2, MTG1, CSPP1, CAMP, NCAN, PPP2R2D, COBL, PRSS21, WDR25, AHSP, INTS15, ALAS1,
UBAC1, FAM50A, COL9A1, PEX13, USP19, RPS23, RPS18, FCGR1A, ATG4B, IP6K2, PIH1D1, CRABP1, SPINK2, ITGA10, TEKT2, ATG9A, PIGQ, ZNF500, RGSL1, NPHP4, OCEL1, AOC2, BUB1B, GNAI2, SEMA3E,
ARHGEF4, APBB1, POLR2A, MFGE8, ETV7, MFAP3L, E4F1, BRS3, WIF1, DHX8, URGCP, SCRG1, HLA-E, IFNW1, MCM3, ENTREP1, MRPS2, BTF3P11, P4HTM, LZTR1, RNPS1, KRT17, RPL41, MRM3, SPAG11B,
UPK1A, DDO, CTDP1, RNF186, PRG3, ICAM4, CHIA, SLC25A14, MICALL2, PIK3C2G, GLYR1, COL11A2, FOCAD, SLC23A2, SLC9A1, OFD1, VPS50, MS4A3, IDS, LOC283683, PNP, GRIK1, ERCC3, KANSL1L, MAPK11,
XCR1, ZNF446, HLA-A, PERP, RHAG, RPA4, EDIL3, TCTN1, CCDC9, MAGEA11, RGS6, MARCHF6, TCF15, ZNF34, CYB5R2, AURKAIP1, USP29, SEMA6D, BCAP31, AKR7A2, ZNF232, CSRNP2, TIAM2, HLA-C, SLC7A10,
TNFRSF1A, GRN, NFKBIA, MMRN2, NPAS3, PPP1R3C, GYPE, CCDC71, BSCL2, CDC34, TRAF2, IDH3B, TP53I11, ZNF385D, PREB, ZSCAN5A, BCR, WAPL, TMEM147, IL10, RAVER2, GALR3, SAP30L, ELF5, ADAM7,
NSFL1C, TRAT1, ASXL1, REPS1, NDUFS6, IRX4, YWHAH-AS1, CSNK1E, SLC6A12, SETX, ZNF408, RABGGTA, HCCS, PPIE, HBD, BID, CRYBA1, FGFR3, PRG2, PSMB8, SNPH, ABHD14A, MYO6, LRP2BP, PIERCE1,
PKDREJ, GCN1, ATG2A, DNAI2, SLC25A38, MYO1D, RTF1, SYNCRIP, AZU1, NUP155, ZBBX, AHCTF1, ADAMTS13, SMPDL3B, ETF1, CDK11A, CIT, PPL, TRIM28, PRMT8, MYO9A, CHD8, RHD, IDE, ST3GAL5,
HOXA5, KCNAB3, NKX2-1, RCC1L, ZNF304, CLTA, ROM1, EDDM3B, H2BC13, CACNA1B, NDUFV1, ARSB, DSG2, EFNA1, CENPM, MT4, COQ8A, CRELD2, PTPRE, QPCT, DEFB126

Decreased expression (260):
CLIC4, ITGAX, ADORA2B, RARA, POPDC3, CLEC2D, FCGR2B, RAI14, TMLHE, CD19, STARD13, TSPAN6, CCR7, LBR, FCER2, CPOX, TDP1, MYH3, SLC12A8, DDX25, NTAQ1, DARS2, PRB4, FKTN, AGL,
FCMR, HLA-DRA, SNRPE, SERPINE1, WDR91, CPN1, SCN3B, RAB3A, BNC2, RIN3, CLDN14, ACSL4, NUDT21, IRAK3, NAP1L1, C1orf105, CEP15, HLA-DPA1, MYH8, SLC22A7, TCL1A, SNHG32, MYF5, RXRG, OPA1,
HNRNPA3, SLC39A9, CD302, IPO7, ATM, THBS2, DDX11, TLR6, RCBTB1, LAMC1, ZFPM2, PSMG1, HP, CAMK2N1, EXOC5, GNA13, ACD, FGGY, DDT, SACS, CCDC91, FCGR2A, TM9SF4, HMHB1, FLNC,
KCNJ8, WSB2, ERCC8, MRPL36, SOCS2, TBXAS1, HCK, GPR35, MBD5, FPGT, NHLH2, MRPS33, TSPAN32, FHOD3, HLA-F-AS1, TRPC1, CORO1C, PSD4, ALDH1A3, DCK, TNNT2, TNNI1, CDKAL1, MINDY3, KISS1,
ANXA6, TRPV2, SMCHD1, SYPL1, CYP19A1, GTF2F2, MTAP, IGFBP5, DPH5, GCGR, CNN3, ADAM19, TUBB6, PLXNC1, RTN2, TAF9B, MYF6, ABCB4, CLEC2B, NOX1, PAX7, CLDND1, TNNI3K, ANGPTL8, TTN,
AKAP11, SH3TC2, VWA8, SRR, GATC, CD180, RRAS2, PLEKHO1, CSTF3, MRPL24, PRSS12, EIF3M, MARCKS, MRPS16, LRRC40, EVI5, CKAP2, BANK1, PTPN22, ARPC5, MARCHF1, SGCE, DOCK2, TCEAL1, MEIS1,
GATA4, VSNL1, HEATR6, SSX2IP, ZKSCAN3, GRP, HLA-DRB1, LAMB1, EEA1, KLF3, SHB, CDKN1B, FLT3LG, ANGPTL2, BEX1, RAB8B, HS3ST2, EPHA1, DMBT1, MUC5B, MINAR1, GTF2H1, ZSWIM1, IL2RA, LPAR1,
MLH3, PTPRO, NHS, APAF1, TUBGCP3, CTNNA3, UQCC1, REXO5, RARRES2, PXN, IL36A, DDC, HSPA12A, CP, MMD, TXNRD1, FMO1, RALB, NVL, NR0B1, GRM8, RMI1, HLA-DMA, KMO, ZFAND3,
S1PR4, POLR3D, WDR3, SULF1, FN1, VENTX, GPSM3, CMA1, UBA6, AGK, PTPN9, CEACAM5, EFCAB14, LILRB1, FRS3, CFB, SYNE3, PRR4, CNPY3, TCF4, VPS26C, GPR19, CMAS, CAND1, CRYZ,
ELAVL1, FGR, FOXN3, RAB28, TRMT13, SLC41A3, SCN5A, PLA2G2A, MYL11, TIMM9, NUP85, PRB1, PDHX, YY1, MAPT, CFDP1, KLHL41, ADPRM, SDAD1, PLP2, FAM216A, EVI2A, NPY6RP, PPM1F, TMC6,
SYNDIG1, KRT19, ATP5MC1, WNT2, KCNC3, CZIB, TBC1D8B, SERPINF1, CCDC90B, FILIP1L
